# GSE157594 0 V 4 NICOTINAMIDE MOUSE

Organism: Mus musculus
Source: Enrichr library RummaGEO DrugPerturbations 2025
Set type: genes differentially expressed after treatment with a drug or compound
Resource: https://rummageo.com/

Down-regulated or lower (1353):
E2f4, Ctsa, Idi1, Nopchap1, Fam98b, Hnrnpc, Kdg4, Serpinf1, Asah1, Rnf115, Pter, Dclre1a, Ulk4, Senp8, Bag1, Eif4enif1, Btd, Pdia3, Add1, Xrcc4, Ola1, Ctnna1, Hpgd, Tusc2, Ndufv3,
Camsap3, Znrf1, Ik, Cacna1a, Prkab1, Srd5a1, Slc20a2, Iqsec2, Usp42, Ddb2, Atp6v1d, Gtf2b, Kras, Kif27, Cd247, Get3, Igfbp7, Psmd1, Ube2m, Vps4a, Mrpl32, Mterf2, Zmat1, Ift57, Map2k4,
Snrpn, Il1rap, Tle5, Npm1, Mycl, Rp9, Lgals9, Mrpl21, Fbxo16, Dennd1a, Mbd2, Akirin2, Mon1a, Dnajc21, Rab3il1, Dync1i2, Serinc1, Slc22a6, Csnk2b, Prss57, Malt1, Snrnp27, Cnst, Ppid, Lage3,
Cwc15, Cwc22, Anxa13, Srsf11, Kif20b, Cenpo, Mrpl23, Ino80c, Fbxo36, Pnpt1, Bcl9, Ube2l3, Ntan1, Psip1, Utp3, Cetn3, Slc29a3, Rtn3, Ift46, Ggact, Sh2d4a, Nme7, Fkbp1a, Skida1, Atp5mg,
Comt, Ascc2, Snx7, Amacr, Babam1, Ube2k, Ranbp1, Hsd17b10, Fam163a, Apobec2, Plekha6, Dhfr, Atp5pb, Polr2j, Tcerg1, Usp39, Rbks, Tmem69, Uqcrc2, Phf1, Espn, Snx2, Adrb3, Hmga1, Rpl31,
Eif2a, Rexo2, Zmat2, Lamtor3, Fasn, Rai14, Ccdc59, Snx3, Scyl1, Nfkbib, Tpx2, Idh3g, Smlr1, Ift52, Cnpy3, Adamts2, Tmem243, Mrps30, Arhgap15, Aoah, Mterf3, Brd7, Polr3gl, Cxcl16, Mmachc,
Tfb2m, Pbx3, Zfand1, Ccnh, Tmem218, Tshr, Erp44, Primpol, Nprl3, Thg1l, Mlf2, Ppp1r21, Neurl1a, Cdk2ap1, Cc2d2a, Rpp40, Nudt6, Nup88, Trmt112, Galns, Thoc1, Dsc1, Myl1, Mrpl48, Rigi,
Stxbp6, Kazn, Myo9a, C1qtnf3, Nol8, Ank, Cep295, Ctsh, Abtb3, Ncoa6, Ctdp1, Prss35, Sugt1, Pdap1, Tug1, Habp4, Emc2, Rb1, Isca2, Carm1, Akt1s1, Lbhd1, Ift74, Pnn, Nrg4,
Shtn1, Arhgap10, Tsg101, Hmox2, Psma1, Ush1c, Trim3, Cenpw, Rida, Fbxo40, Abce1, Mgst1, Tpr, Phlda3, Mrps2, Letm1, Dnase2a, Ostn, Os9, Lgals1, Srr, Mrap, Mospd3, Ak6, Ift70b,
Pdia5, Creg1, Mtx1, Twf1, Selenom, Nosip, Htra3, Gba1, Rab5c, Cfdp1, Enpep, Synpo2, Ccdc34, Srfbp1, Kin, Nfu1, Bex3, Spa17, Pex14, Mospd2, Chrna4, Irf2, Fam184a, Fam241a, Abhd10,
U2surp, Zkscan5, Ccdc152, Dnttip2, Tmem169, Frmpd1, Immt, B2m, Orai1, Sgta, Pja1, Omd, Ssr2, Brms1l, Nxt2, Mycbp, Fahd1, Atxn2, Vps29, Ptpn6, Fth1, Nono, Psmd8, Uri1, Nacc1,
Pcnp, Snx22, Rfesd, Thtpa, Vstm2b, Med29, Thsd7b, Phospho1, Gatm, Ciz1, Zcrb1, Rnpc3, Bacc1, Cd101, Hspe1, Nsdhl, Senp6, Mgst3, Slc17a3, Psme3, Leng8, Pnrc2, Srcin1, Pigb, Rps27a,
Nat8l, Ca13, Drap1, Cip2a, Creb3, Cycs, Clcn6, Rer1, Kcnab2, B4galt4, Higd2a, Capns1, Tmco1, Tinag, Rbm39, Cfap126, Tmub1, Patl1, Tmsb10, Snrpc, Ethe1, Ccdc66, Ppt1, Gnl2, Rad9a,
Ttr, Spg21, Srpk1, Mrps22, Gnptab, Fancf, Terf2, Elp2, Hdac1, Znhit1, Zfp830, Wac, Cenpe, Lmo2, Bahcc1, Rwdd1, Ssbp2, Plin4, Selenof, Fxyd5, Cldn1, Lipe, Rnf180, Med21, Atp6v0e,
Ptma, Hhex, Rpp21, Nrbp1, Tbc1d19, Gnai2, Gnas, Mrps18c, Habp2, Sall2, Crtap, Ddrgk1, Xrcc1, Ascl1, Mthfs, Cops2, Hoxb8, Arsb, Mrps5, Igsf23, Msl2, Cabp7, Qprt, Xrcc6, Ubap2l,
Rspo3, Coa8, Tbrg1, Mmab, Ndrg3, Map10, Slu7, Maob, Hsf2bp, Ankmy2, Adtrp, Snrpd3, Fzd8, Pa2g4, Smcp, Gipc2, Tlcd5, Phax, Rpl28, Mrnip, Arl8a, Tipin, Frg1, Pinx1, Ap5z1,
Vti1b, Cibar1, Prelid3b, Ogn, Pigbos1, Apoe, Plcb3, Eif2s1, Pigx, Zcchc2, Gtf3c6, Oxa1l, Sdc2, Dcn, Serf2, Cox7c, Fip1l1, Mr1, IFI27L2, Fam149b, Cfd, Selenop, Atg3, Arl2, Rpl7a,
Rad51, Mapre2, Cdk4, Id2, Morn2, Creb3l1, Cox7b, Eif5b, Faf2, Hgs, Rhoa, Ttll10, Sc5d, Krcc1, Pomk, Kansl1l, Smu1, Slk, Bbs7, Gtf2h1, Sncg, Hsd17b2, Ssbp1, Zkscan8, Uimc1,
Mcm6, Mapk3, ZNF384, Sf3b6, Trappc1, Tfg, Snx32, Card6, Lactb, Nucb2, Cfap68, Pts, Nabp2, Cib2, Smarcc2, Tcn2, Pygl, Lad1, Incenp, Llph, Fam228a, Paqr7, Gnpda1, Bpgm, Chrac1,
Tmem143, Ywhae, Rtl5, Agbl5, Usp8, Rab11fip3, Ube2r2, Retn, Strada, Atat1, Cnot8, Agk, Mlh1, Pbdc1, Aldob, Nudt9, Fuca2, Mcee, Pllp, Azgp1, Dpy30, Hacd2, Tab2, Asb13, Orc3,
Ctr9, Otud5, Cacybp, Plekhb1, Tpm3, Sfrp5, Emx2, B3galt2, Yju2b, Hmgn3, Rps24, Sox13, Mak16, Shisa7, Gatad1, Appl2, Hacd1, Eapp, Ankrd27, Eif3e, Dtnbp1, Chchd5, Rab8a, Igfbp5, Sirt2,
Luc7l3, Serbp1, Gclc, Dctn5, Pagr1a, Acaca, Angptl3, Prex1, Dnajc8, St6galnac2, Camk1g, Cfap36, Hoxa10, Slc7a2, Spata6l, Rab7, Tecr, Ywhah, Alg9, Xkr8, Plagl1, Rnd2, Cabcoco1, Ptpn2, Efemp1,
Cstf1, Sdhaf1, Tmem176b, Rpl19, Rab12, Ccdc181, Eif3h, Fuca1, Zer1, Ptprcap, Cideb, Adgra3, Pnpla1, Ndufc2, Alg8, Acmsd, Ypel1, Gyg1, Cfap210, Cpe, Osbpl3, Fabp4, Tspyl2, Brcc3, Ift88,
F13b, Rpl27a, Myom3, Slc26a1, Med15, Zdhhc4, Mterf4, Ndufa6, Zbtb8os, Orc5, Swi5, Rxylt1, Cdin1, Tfe3, Septin7, Ttc14, S100a11, Tada2a, Med7, Fabp7, Rps23, Spata45, Tubgcp2, Fxyd1, Eif4e2,
Camkmt, Rpl5, Gpx4, H3-3A, Cstpp1, Vkorc1, Xylb, Tma7, Rnf185, Uchl3, Upf3b, Samd1, B3gnt8, Stambp, Paip2, Rmc1, Fbxo8, Gabrb3, Thap4, Orc4, Tmem150a, Ndufaf2, Fam151b, Rpe, Il13ra1,
Nfyc, Postn, Tmem216, Tceal8, Vrk1, Rpl26, Spred2, Spata7, Ttc13, Fcf1, Sharpin, Clybl, Naxe, Alpk2, Dcaf13, Rbm17, Mdk, Dnm2, Washc1, Ebpl, Ttc8, Polr3h, Ncr1, Sco2, Exosc10,
Me1, Rbis, Adipoq, Timm21, Parp8, Snx4, Pet100, Babam2, Cdc5l, Nsfl1c, Tyw3, Polr2a, Pkn1, Tmem120b, R3hdm2, Ssbp3, Zeb2, Cenpv, Csnk1g2, Mblac2, Dcakd, Rtraf, Ubp1, Picalm, Acvr1c,
Rnps1, Slc25a1, Sgsm2, Aadat, Proca1, Erg28, Ppp2r5d, Rsph1, Psma3, Vps26a, Rpl23a, Stat2, Cpxm2, Rph3al, H13, Rars1, Macroh2a1, Ggct, Cadm1, Pp2d1, Rpl18a, ZNF362, Dgkg, CYP2F1, Rab10,
Ubl5, Lamtor1, Fam222b, Ints6l, Wdr55, Ccdc122, Tmem175, Rbm8a, Ccdc68, Sfr1, Rbm25, Eif2b3, Rars2, Cln5, Ccz1, Pmp22, Kmo, Sar1b, Smap2, Bola3, Rps2, Fdft1, Lacc1, Pnisr, Osr2,
Olfml3, Rnf183, Myoc, Pierce2, Dhx57, Mta3, Sec61g, Med6, Atp5if1, Tmem258, Atp6v0d2, Ing2, Hoxc4, Tmem39b, Foxc2, Golga7, Hdgf, Pisd, Ndufs6, Lrif1, Mrps15, Ccser2, Iscu, Cep95, Echdc1,
Syce2, Cd72, Ms4a14, Zcchc10, Metap1d, Ubxn11, Add3, Lama3, Hmgb1, Mplkip, Nudc, Kmt5a, Gpr155, Abhd12, Mphosph10, Mcoln1, Sap30bp, Mrpl42, Prkar2b, Adhfe1, Igfbp6, Ybx1, Ube2f, Zc3h14, Trp53,
Fadd, Ube2d1, Kcng1, Pparg, Lzts3, Hoxb7, Lgals12, Ppia, Zfp608, Lrig3, Fsaf1, Hoga1, Pdzk1ip1, Arl4a, Cyp2e1, Cfap119, Radil, Pyurf, Smarce1, Glrx, Rsrc2, Krit1, Galm, Rsu1, Fundc1,
Immp1l, Nr2c1, Taf1b, Syn3, Rab1a, Naa20, Pdcl3, Rpl10a, Pdhx, Acacb, Mrpl39, Eif5a, Hsdl2, Mrpl10, Tmem131, Srsf5, Cdc37, Apela, Max, Kars1, Letmd1, Ublcp1, Wdr43, Dhcr7, Taf9b,
Rab2a, Slc25a23, Slc13a1, G6pdx, Cep15, Thra, Adig, Ccdc166, Psmc3ip, Dctn6, Ccdc124, Cyb5a, Wiz, Acin1, Prkd3, Gcsh, Itgb3bp, Ehd1, Rps28, Ciao2b, Mettl14, Aoc3, Cxcl9, Taf12, Ndufb3,
Mdc1, Acat1, Mrps35, Paf1, Steap3, Auh, Arpp19, Gapdh, Kdelr1, Tbc1d23, Lrrc1, Pold3, Fgf16, Calml4, Ubl7, Gas1, Xpa, Eif3l, Mien1, Got2, Wdr86, Arglu1, Rufy2, Cp, Sel1l3,
Ankrd34b, Whamm, Vps8, Gstt1, Arhgap1, Luc7l2, Pak1ip1, Atp5f1c, Rbbp9, Dnajc30, Tmem184c, Thbs4, Thyn1, Myct1, Trim68, Ubxn1, Atp5pd, Fkbp14, Hdac2, Cimip2a, Pmvk, Polr3c, Mtpap, Uvssa, Ltbp3,
Cops3, Pde6d, Glt8d1, Fxyd2, Grip2, Entpd6, Nop9, Pcbp2, Zfp414, S100a1, Psma4, H2ac19, Git2, Pax5, Cimap1c, Psme3ip1, Srsf1, Veph1, Rhoc, Utp11, Hnrnpdl, Mrps31, Mtres1, Sucnr1, Ddx10,
Zdhhc9, Calm3, Nop10, Hoxc10, Cd55, Rad23b, Pitrm1, Phf3, Denr, Sp100, Uqcrb, Dnajc15, Slc35d3, Cdsn, Ppih, ZNF444, Tmem176a, Ggh, Crls1, Tmem144, Lgals8, Cuta, Kcnk3, Mrpl11, Ginm1,
Aup1, Arl16, Cidec, ADH1C, Baiap2l1, Grtp1, Nutf2, Zbed3, Ei24, Gorasp2, Zfp422, DEFB116, Cers2, Cldn10, Muc20, Glod5, Cnnm1, Rbp1, Sumo2, Nrxn2, Rpl12, Palmd, Tubgcp4, Ilk, Col6a5,
Pitpna, Lztfl1, Ltv1, Psmc4, Pnpla3, Herc4, Snrpb2, Pwwp2a, Ddx55, Ost4, Gstz1, Cox16, Rnf25, Lrpap1, Naa35, Snap47, Dynlrb1, Smim19, Sh3glb1, Tbp, Ca5b, Dmtn, Nsa2, Dab2, Pip5k1c,
Ocrl, Dcps, Pms1, Nkd2, Lep, Yaf2, Pttg1, Arl3, Hnrnpd, Psmd7, Glb1l, Ssb, Rusf1, Btnl9, Usp14, Taf5l, Clec11a, Acly, Pigq, Chst12, Golph3l, Noc2l, Rpl21, Apom, Hcn4,
Trub1, Cdh2, Grpel1, Pold4, Pigf, Adprhl1, Cfap20, Copb2, Prkra, Arpc3, Stip1, Abhd3, Abraxas1, Ergic2, Pdzd11, Gng5, Cd151, Rpgr, Hmgn5, Agpat2, Cs, Pex12, Rala, Dennd10, Brix1,
Sec31a, Ascc1, Tmem192, Dlg3, Sh3bgrl3, Sh2d7, Bzw2, Cnih1, Bak1, Iqce, Smap1, Srp14, Ubxn4, Pdhb, Cep162, Ap3m1, Trim11, Med8, Zfp277, Mitd1, Zmynd11, Ankrd13a, Rap1a, Inpp1, Bfsp2,
Slc25a19, Zfp322a, Rbm5, Slc22a2, Psmb2, Aqp4, Vps18, Myo5a, Rdh5, Rwdd3, Sirpa, Rnase4, Ppp1r3b, Ttc12, Dgka, Gabpb1, Chmp1b, Scoc, Slc36a2, Igbp1, Igf1, Sarnp, Lrrc36, Eme1, Ucp3,
Smim10l1, Dpep1, Anp32a, Ecscr, Hnrnpa3, Cpa6, Cdo1, Mtr, Lasp1, Hspb6, Nt5c3, Rpl36al, Cox20, Cdc42, Rpf2, Zfp207, Adarb2, Cav1, Prr13, Cfap44, Ndufv2, Cops7a, Prdm5, Snapin, Tchh,
Kif21b, Mrpl41, Pcp4l1, Nsmce2, Srrm1, Hnrnph2, Hs1bp3, Smim14, Vamp8, Anapc11, Plin1, Prep, Rps6kb2, Vmac, Acp6, Aox1, Snapc3, Tuba1b, Pcgf2, Smc1a, Gmppa, Pgrmc2, Ca4, Hcfc1r1, Prelid1,
Ctsz, Mllt1, Taf10, Cfl1, Ifnar2, Plscr3, Fbxo22, Tbxas1, Nedd8, Lactb2, Ctdsp1, Lsm3, Ly6e, Mettl27, Ofd1, Eny2, Ints4, Tmed6, Sms, Nelfa, Vstm5, Stau1, Plscr4, Hsbp1, Pipox,
Gsto1, Ube2b, Qng1, Fkbp3, Armc10, Brd3os, R3hcc1, Ano5, Rbm43, Anapc13, Msn, Mettl22, Usp50, Clpp, Mtif3, Ppa1, Hsd17b11, Tpp1, WASHC2C, Emc4, Ap1g2, Akr1e1, Cep83, Hadh, Med4,
Zmiz2, Acp3, Fam162a, Zmynd10, Ube2j1, Hsd17b12, Ndufa12, Cidea, Nudt13, Trnt1, SERF1B, Epb41l2, Ints9, Tmem11, Commd3, Ttc21b, Psmb1, Cwc27, Cfap418, Slc16a4, Hoxa7, Dnajb9, Crnkl1, Ptprk, Msh3,
Men1, Mrpl13, Vps72, Rpl17, Mrrf, Chmp4b, Gabarap, Rpl23, Thrsp, Tank, Rps26, Sec16b, Lyrm4, Chmp3, Hdhd2, Rpl29, Acy3, Rfx5, Mkrn2, Fmo1, Zfand3, Nme4, Tc2n, Acot13, Amdhd2,
Atg4a, Hexim1, Large2, Abhd5, Hddc3, Fgf7, Foxp4, Gphn, Sbds, Anp32b, Gps2, Ankrd40, Tkt, Gatb, Alkbh3, Adi1, Apol6, Dyrk1b, Ca3, Chmp2a, Fpgs, Depdc7, Ufsp2, Fat2, Tex9,
Arpc2, Ube2i, Syne4, Mrpl40, Mras, Zfp488, Zfp750, Lgals3bp, Tbx2, Pde9a, Dnajc25, Pkib, Cltrn, Sub1, Dus4l, Pgd, RABL2B, Gtpbp8, Tpmt, Sike1, Lrrc19, Ticam1, Filip1l, Cfap410, Zfp647,
Sh2b2, Vps45, Plcxd2, Pmpcb, Tada3, Hscb, Calm2, Med19, D2hgdh, Casc3, Folr1, Sri, Fcer1g, Lrrcc1, Washc3, Sap25, Lrch4, Ccdc17, Penk, Sla2, Sema4g, Slc9a8, Arhgap24, Arl8b, Disp1, Lpcat3,
Cstf2, Myl12b, Copa, Slc18a1, Kdf1, Tfpi2, Wbp2, Proc, Or52r1, C8a, Nalf2, Dclre1c, Rpf1, Txlnb, Syf2, Atp5mc2, Trim13, Cx3cr1, Ptms, Prdm9, Bbln, Nptn, Ppig, Prpf38b, Ppp2ca,
Gclm, Gpx3

Study: GSE157594
